GSE78199 2 V 3 TAMOXIFEN HUMAN
Homo sapiens, Enrichr library RummaGEO DrugPerturbations 2025

Study: GSE78199
Set type: genes differentially expressed after treatment with a drug or compound
Resource: https://rummageo.com/

Up-regulated or higher (6):
CACNG4 CEACAM6 KRT81 QKI TNRC6A VIL1

Down-regulated or lower (7):
- ACP3 (acid phosphatase 3)
- DCP2 (decapping mRNA 2)
- HMMR (hyaluronan mediated motility receptor)
- PKHD1L1 (PKHD1 like 1)
- DSCAM (DS cell adhesion molecule)
- NAALADL2 (N-acetylated alpha-linked acidic dipeptidase like 2)
- BASP1 (brain abundant membrane attached signal protein 1)
